BRD-K44510578_-666_MCF7_6.0_h_10.0_um
Homo sapiens, Harmonizome dataset LINCS L1000 CMAP Signatures of Differentially Expressed Genes for Small Molecules

Set type: small molecule perturbation
Association: gene-small molecule associations by differential expression of gene following small molecule perturbation
Measurement: gene expression by L1000 assay

Increased expression (45):
- ATF4 (activating transcription factor 4)
- CHGB (chromogranin B)
- CHAC1 (ChaC glutathione specific gamma-glutamylcyclotransferase 1)
- HES1 (hes family bHLH transcription factor 1)
- CD99 (CD99 molecule (Xg blood group))
- HERPUD1 (homocysteine inducible ER protein with ubiquitin like domain 1)
- TPSAB1 (tryptase alpha/beta 1)
- ALOX5 (arachidonate 5-lipoxygenase)
- MAP7 (microtubule associated protein 7)
- CTBP2 (C-terminal binding protein 2)
- NVL (nuclear VCP like)
- TNFRSF21 (TNF receptor superfamily member 21)
- 1060P11.3
- S100A8 (S100 calcium binding protein A8)
- SLC38A2 (solute carrier family 38 member 2)
- TGFBI (transforming growth factor beta induced)
- AGTR1 (angiotensin II receptor type 1)
- COPS7A (COP9 signalosome subunit 7A)
- MAOB (monoamine oxidase B)
- MBNL2 (muscleblind like splicing regulator 2)
- PLAAT3 (phospholipase A and acyltransferase 3)
- NUCB2 (nucleobindin 2)
- SLC4A4 (solute carrier family 4 member 4)
- ABHD4 (abhydrolase domain containing 4, N-acyl phospholipase B)
- WNT5A (Wnt family member 5A)
- CTH (cystathionine gamma-lyase)
- TPD52L1 (TPD52 like 1)
- VEGFA (vascular endothelial growth factor A)
- CLU (clusterin)
- SLC7A11 (solute carrier family 7 member 11)
- CA2 (carbonic anhydrase 2)
- PRAME (PRAME nuclear receptor transcriptional regulator)
- DDIT4 (DNA damage inducible transcript 4)
- DNAJB9 (DnaJ heat shock protein family (Hsp40) member B9)
- BLNK (B cell linker)
- MYRF (myelin regulatory factor)
- PIK3CA (phosphatidylinositol-4,5-bisphosphate 3-kinase catalytic subunit alpha)
- SYT1 (synaptotagmin 1)
- TRIM2 (tripartite motif containing 2)
- ASNS (asparagine synthetase (glutamine-hydrolyzing))
- SLC33A1 (solute carrier family 33 member 1)
- DDIT3 (DNA damage inducible transcript 3)
- CNPY3 (canopy FGF signaling regulator 3)
- SCGB2A1 (secretoglobin family 2A member 1)
- ADAM28 (ADAM metallopeptidase domain 28)

Decreased expression (28):
- MAGEA3 (MAGE family member A3)
- ATP6V0E1 (ATPase H+ transporting V0 subunit e1)
- GRWD1 (glutamate rich WD repeat containing 1)
- LUM (lumican)
- SATB1 (SATB homeobox 1)
- NUP98 (nucleoporin 98 and 96 precursor)
- MCUR1 (mitochondrial calcium uniporter regulator 1)
- NFIB (nuclear factor I B)
- IFI16 (interferon gamma inducible protein 16)
- FABP5 (fatty acid binding protein 5)
- LGALS3BP (galectin 3 binding protein)
- IGL (immunoglobulin lambda locus)
- PTGER4 (prostaglandin E receptor 4)
- LSM5 (LSM5 homolog, U6 small nuclear RNA and mRNA degradation associated)
- EFNB2 (ephrin B2)
- DHRS2 (dehydrogenase/reductase 2)
- FOSL1 (FOS like 1, AP-1 transcription factor subunit)
- PHLDA1 (pleckstrin homology like domain family A member 1)
- POSTN (periostin)
- RRS1 (regulator of ribosome synthesis 1)
- HOMER1 (homer scaffold protein 1)
- GPNMB (glycoprotein nmb)
- EGR2 (early growth response 2)
- PRKCD (protein kinase C delta)
- CXCL12 (C-X-C motif chemokine ligand 12)
- AREG (amphiregulin)
- CELF2 (CUGBP Elav-like family member 2)
- MCL1 (MCL1 apoptosis regulator, BCL2 family member)
